HRH2
Homo sapiens, CM4AI KOLF21J CRISPRi Gene Perturbation Atlas, Harmonizome

Up-regulated genes (272):
ABCE1, ABHD15, ABRACL, ADAM12, ADRB2, AGXT2, AIFM3, AMHR2, AOC1, AQP1, ARAP3, ASB11, ASMT, ATP13A4, ATP5MGL, AVP, B3GALT2, BCO1, BICC1, BMF, BRINP2, BTNL8, C19orf67, C1orf198, CA1,
CACNA1S, CALHM2, CALHM3, CATIP, CBX8, CDHR5, CDKN2B, CEBPA, CEP295NL, CFAP299, CFC1, CHRND, CLEC14A, CLEC6A, CLNK, CNTNAP4, COL4A6, COLEC10, CPB1, CPHXL, CPO, CXCL16, CYP20A1, CYP2J2, DAG1,
DCAF4L1, DCST2, DDX53, DEFB106B, DES, DLX3, DNAH12, DRD4, DSG1, DUSP26, DUXB, EDDM3A, ELN, EMILIN1, ENTREP2, EPHX1, EQTN, FABP4, FAM135B, FAM151A, FAM180A, FBXL14, FGF7, FGF9, FGL2,
FLRT3, FNTA, FRMPD2, GABRD, GAS2L1, GATA3, GJA5, GJD2, GLYATL1B, GOLGA8J, GOLGA8N, GPATCH2, GPR6, GPRASP3, GRAP2, GREP1, GSTT4, H2BK1, H2BW2, H3-5, H3-7, HAMP, HAS1, HBA1, HBA2,
HBM, HCK, HECTD1, HJV, HLA-DOB, HMGCLL1, HNRNPF, HPR, HTATSF1, HTR3E, HTR4, HTRA4, IER5L, INPP4B, IQCF3, IRAK1BP1, IRX4, ITGB7, JAML, KCNIP2, KCNJ11, KDM6A, KLF4, KLHDC10, KLHL33,
KRTAP5-2, LDB3, LILRB5, LIPJ, LONRF3, LRRC70, LUC7L3, MAB21L1, MAGED4B, MAGIX, MAP1LC3B, MAP3K19, MCM5, MEOX1, MISP3, MLPH, MPL, MSC, MTHFD2, MUC13, MUC20, MUC7, MYEOV, MYOCOS, NAA10,
NAPSA, NLK, NOL3, NPFF, NPIPA5, NUMA1, OOEP, OR2AT4, OR2F1, OR52L1, OR6B1, PAGE4, PATL2, PAX2, PAX3, PAX6, PBX2, PCDH20, PCDHB11, PCDHB6, PDCD10, PDLIM5, PDZK1IP1, PF4V1, PGAM4,
PGBDF, PGM2L1, PHAX, PKD2L1, PKHD1L1, PLA2G4E, PLEK2, PLPP4, POGK, POTEF, PRDM6, PROM2, PRPH2, PRTN3, PSD2, PTH2, PUM3, QDPR, RAB26, RASSF6, RBBP8NL, REELD1, RHOJ, RNASE1, RNASE7,
RNF223, RNF39, RPGRIP1L, RPL3L, RPRD1A, RSPH10B2, RTN4RL1, RUSC1, S100B, SAMD7, SCGB1A1, SCN10A, SCNN1B, SCUBE3, SERTAD2, SLA2, SLC10A6, SLC16A11, SLC23A3, SLC6A1, SLCO1C1, SLX1A, SMIM28, SMIM5, SNTN,
SOAT2, SOWAHB, SPHKAP, SPP2, SRD5A2, SSH3, STMN4, STX16, SYT5, TAF9B, TAT, TAX1BP3, TBC1D28, TBX1, TDRD1, TEX101, TEX13C, TF, TGM2, THPO, TMEM190, TMEM275, TMEM86B, TMEM88, TMPRSS11F,
TMPRSS15, TNFRSF25, TNKS, TNS4, TRAF3IP3, TRAPPC2, TTC23L, TWIST1, TYR, UBR4, UTS2B, VBP1, WDFY3, WDR87, XRRA1, ZC3H11B, ZC3H11D, ZFPM1, ZIC4, ZNF541, ZNF613, ZNF835
